NAT9
Homo sapiens, Harmonizome dataset CM4AI KOLF21J CRISPRi Gene Perturbation Atlas

N-acetyltransferase 9 (GCN5-related, putative).  (NCBI Entrez Gene Database, 26151)

Set type: gene perturbation
Association: gene-gene perturbation associations by differential expression of gene A following perturbation of gene B
Measurement: gene expression by RNA-seq

Increased expression (228):
AGTR1 CD163 MILR1 HGD TNFSF15 TMEM191C GJB3 GJB1 GDNF SPRR1B FGL1 TRIM15 NKAPL VTN FAM180A AKR7L COLEC10 PI16 SCN2B FAM24B TMEM176A SFTPB PTGER1 TMEM217 SLC37A2
VSX1 PRDM13 SPX RNF39 THEMIS PRDM1 FAM9B BTBD16 BFSP2 MMP20 RGPD3 KHDC3L SMIM9 KCNE2 CRH IMPG2 SETSIP CRYGN TBATA BTBD19 CD274 LOC124901449 TMIGD1 TAF9B PLCZ1
DOK7 CSAG1 NDP SDR16C5 DLK2 PABPC1L2B DNAAF1 CLDN14 RBM33-DT CIBAR2 GLYATL1B TEX13D TMEM271 TMEM275 ODAD1 AVPR1A RAX2 OOSP1 C9 SAA1 PTGDR2 IRF5 OAS1 TM6SF2 NDUFS1
SYCP2 TMPRSS11F FAM90A26 RNF17 TEX101 THPO C7orf57 CLDN24 CDSN RASAL3 C1QL2 AWAT1 CXCL16 PSAPL1 MAG UPK3A PRSS21 CCDC154 CHST5 CD5L NPHS2 SHISA8 TEKT2 SLC31A2 ZNF843
PRPH AQP12B KDM4D GML MYF5 AKR1B10 ZSCAN4 CST1 EFCAB3 VNN2 GLOD5 DGCR6 IGFALS ARL13A AGAP2 VAV1 PLA2G5 SLC36A2 GOLGA8H GOLGA8R GOLGA8Q LRRC24 GALNTL5 EIF4E1B CFB
CLEC18A LRRN4 CTSS DAW1 HIGD2B NCR3 BCL2L15 LGALS14 ERVV-2 SERPINB3 GPRC6A ITGAL AMPD1 PPP1R3A FADS6 AGR2 CLEC7A SLC24A4 TBC1D26 GRAP2 TSPAN32 CD80 SPTLC2 FGF17 PGM5
PRF1 TMEM176B MAGEA2B APOF MT1A PATE2 OR14A2 SOX21 CSPG4 SCARF1 KCNAB3 DEPP1 IFI16 CEP57L1 RPL7 H4C11 RNF185 SHB SNRPF COL13A1 SERINC1 CACNA1B METTL1 SMIM1 FMR1
CNN2 ATP5ME PGBD5 ZBTB43 INSYN2B ZNF404 NALF2 PAPLN SRSF9 NUDT16L1 RIMS3 SPTBN4 CDC14A PPP1R12A LIN28A ATG2B HDAC4 SERINC5 RBM43 CNNM4 TLCD5 AKAP12 LOC124904542 SPACDR PRR22
ACP4 STAB1 CDHR4 SDS IFIT2 NAT2 MYO18B RAC3 BASP1 GMPPB KLF9 FSTL4 DNAAF3 ZNF106 MLXIPL PITPNM1 DCDC2 TP53INP1 KITLG NOTCH2 BTLA KRR1 SLC2A6 MBD4 NDFIP1
JMJD6 SLC75A1 RNF31

Decreased expression (107):
TMEM200B PHF6 PIP5KL1 FREM1 BANK1 DYNLT5 SEC22B TNS1-AS1 ARMCX6 NPB ST8SIA1 IDNK HCK KIF18B PCDHA5 MDGA1 CCN2 CCDC122 OAF ITGB4 GABRB2 CSRP3 IFITM10 RAG2 SMIM31
CATSPERT RLN1 TDRD1 HJV PTGFR CCR9 ATP13A4 CPHXL PLEKHG7 PTH1R GABRA4 INSL6 LDLRAD2 PLA2G4B MORN5 SPMAP2L CNR2 KCNH3 C10orf90 ZNF514 HSP90AA1 GALNT16 FKBPL TXNL4B ARHGAP25
BTN3A2 KCNJ2 CCDC28B USF3 LMBRD2 UQCC3 RPS4X LAMB1 SH3GL2 ITPRIPL2 RAF1 DCAF4 ZNF66 CENPT RACK1 P2RX7 PGBD4 AMBRA1 NAT9 GIPR CLC FKBP7 PCDHB14 ZC3H4 UQCC1
COPS3 FADD POLR3A HTATSF1 CCDC40 FAAH UBE2K RTL10 STX1B TENT5A DIP2B C3 LEAP2 ZNF723 ABHD17A CD200 PPP1R12B SOD3 ARFGAP3 ATP7B ARPC2 AUNIP ACO1 FOXO3B ASPHD1
NOC3L CC2D1B PTPRG VDAC2 C15orf40 C1RL AP3D1
